# Trypanosoma cruzi_mouse_skin (IFNARKO)_GSE13522_microbe:254

Organism: Mus musculus
Source: Enrichr library Microbe Perturbations from GEO
Set type: genes differentially expressed after infection
Resource: http://www.ncbi.nlm.nih.gov/geo/

Up-regulated or higher (365):
Apoc1, Col17a1, Dbi, Ifi203, Calu, Cilp, Dhcr7, LOC100505027, Gm12191, Krt25, Hcfc1r1, Fth1, Pdk4, Lce1d, Cst3, Rarres1, Ivl, H2-K1, Ndufv3, Rps24, Serpinh1, Sat1, Pdia3, Ckm, Smpx,
Cbr2, Gltp, Ifit1, Cyp1a1, Spns2, Bud31, Cdsn, Fstl1, Ndufa1, Taf10, AW112010, H2-T23, Shisa5, Sparc, Lgals1, Sult2b1, Ndufs6, Cd248, Mfap4, Daxx, Ppp1r3c, Rps18-ps6, Lypd5, Evpl, Csta1,
Lgmn, Tmsb10, Rbms1, Ptpn21, Gm4076, Oasl2, Pf4, Fau, Snrnp27, Lum, Ccl6, Dpt, Rpl19, Mrfap1, Clic3, Pdpn, Ccl9, Stfa3, Cryab, Cox5b, Ndufb10, Tpi1, Mrps16, Anpep, Atp5pd,
Pebp1, Ndufs5, Itm2b, Gjb2, Rsad2, Ifitm2, Cysrt1, Gbp10, Ptma, Dapl1, Lamp1, Krt80, Gm12508, Orm1, Tomm6, Dstn, Wfdc17, Rap1b, Loricrin, Hspb1, Pdia4, Atp5f1e, F13a1, LOC100044627, Fndc9,
Tmbim6, Vti1b, Lilrb4a, C1qb, Ifitm3, Ppib, Akr1a1, Gas6, Casq1, Clta, Ifit3, Tmsb4x, Slfn4, Map1lc3a, Mrc1, Myh1, Hspb6, Psmb7, Actb, Slc39a7, Npl, Ly6c1, Igfbp3, Cd68, Ndufb7,
Ubxn1, Rps10, Cdkn1a, Myh2, Clec10a, H2-Ea, Ms4a6d, Hspa8, A130040M12Rik, Ccl8, Ifit2, Ctsz, Gpi1, Nfix, Baiap2l1, Pnp2, Anxa8, Bgn, Phf11d, Ifi44l, Lyz2, Rtp4, Ifih1, Uqcrh, S100a10,
Rps27l, Tapbp, LOC100048884, Cct6a, Ndufa3, Tmed3, Hras, Parp9, Saa3, Tma7, Uqcrb, Ap2s1, Atp6v0b, Csf1r, Ifi204, Atp5po, Cxcl10, Pfn1, Cyp2g1, Lce1m, Thy1, Ctsc, Jund, Krt14, Lgals9,
Itgb1bp2, Trim30a, Lce1c, Pltp, H2-D1, Cep170b, Acat2, Fkbp9, Polr2l, Itprid2, Cox7a2, Uba52, Gstm2, Ly6d, Col1a1, Mup10, Sfi1, Arpc3, Rpl41, Ndufa6, Park7, Usp18, Mpz, Cfap57, C1qc,
Snrpe, Ly86, Rps16-ps2, Ech1, Plac8, Ryr1, Col5a1, Cox5a, Pcolce, Gm2710, Isg15, Gvin1, Srp54a, Myot, Rpl13a, Rpl9, Gm3150, Ldha, Hadh, Ctsb, Serpinb7, Eef1d, Rplp2, Lgals3bp, Rps27rt,
Hspd1, Eef1a2, Ptms, Naa20, Anxa11, Igfbp5, Ybx3, Kprp, Col6a1, Krtap8-1, Cyp2e1, Ctss, Fcgr3, Gpx3, Ifi27l2a, Krt6b, Prxl2b, Arf5, Pgam2, Themis2, Capza2, Ly6a, Lyz1, Col6a2, Tnnt3,
Ifi211, Cyp2f2, Ifi44, Ifi47, Csrp3, Prr9, Rps15, Rpl23a, Postn, Coxfa4, Tacstd2, Susd2, C1qbp, Timm23, Bsg, Klhl41, Pon1, Cox6a1, Selenow, Iigp1, Gm6788, Gm94, Rnaset2b, Gm10335, Mx1,
Wfdc21, Dynlrb1, Acer1, Psmb9, Oas2, 1110002E22Rik, Krt23, Atp6v0e, Cox8b, Tnnt1, Dmpk, Bst2, Krt71, Fcer1g, Csnk2b, Ifi202b, Rpl32, Tor1aip1, Cebpa, Ifi35, Ywhae, Atp5mc3, Rpl35, Lgals7, Rpl36al,
Rnf213, Il2, Ly6e, Col1a2, Rpl38, S100a11, Lce1a1, Ccl12, Fam25a, Samd9l, Cndp2, Mndal, Ampd1, Hmox2, Cox6b1, Igfbp6, Sprr5, Bag1, Klk5, H19, Ndufa2, Irf7, Rpl36a, Grn, Col3a1,
LOC100504949, Col6a3, Hnrnpf, Mtch1, Alox12b, Ldb3, Lrp10, Naca, Cfp, Itm2a, Col5a2, Ms4a4c, Rpl28, Tmem256, Gm10269, Krt1, Selenop, Hmga1b, Rpl24, Pnp, BC100530, Rps12, Sprr1b, Psme2, C2,
Tyrobp, Aco2, Rpl4, Tceal9, Hint1, Col4a1, LOC100503055, Mt4, Arln, Ldhb, Mup7, Folr2, Nme2, Sfn, Oas1a

Down-regulated or lower (234):
Rps3a1, Eef1a1, Apoe, Gm2897, H2-L, Ddx5, Atp5me, Srsf5, Rpl13, Tcap, Emp1, Xist, Gm3373, Clk1, Eif4a1, Tpt1, Gm19579, Gm12481, Eif5a, Plin4, Fabp4, Ear12, Rpl17-ps9, Gm5805, Tagln,
Ctsd, Nptn, Ftl2-ps, Hbb-b1, Gsn, Fxyd3, Rabac1, Hmgn2-ps1, Dgat2, Atp5f1c, Dsp, Rpl8, Rpl34, Rpl37a, Hba-a2, Eif4a2, Rpl18, Rps26, Slc25a4, Rpl35a, Gm4354, Ndufc1, Rpl10, Lce1b, Tecr,
Sprr2a1, Ero1a, Myl6, App, Alox12e, Ear2, Rpl27a, Elovl5, Fabp5, Bnip3, Dst, Klk7, Tmem123, Rps14, Hnrnpa2b1, Neb, Rps20, Hspa1b, LOC100505088, Oaz1-ps, Arf1, S100a4, Krt77, Ccl27al, Eif1,
Ahnak2, Morf4l1-ps1, Atp5f1b, Rpl26, Acta1, Dusp1, Tkt, Cd9, Btg1, Ccnd2, Krtdap, Tnxb, Rpl36, Krt79, C3, Rps7, Spink5, Hsd17b12, Hmgn1, S100a6, Rps4x, Rpl31-ps12, Glul, Eef1b2, Vim,
Gm5526, Pnpla3, Arhgdib, Xbp1, Ugt1a10, Inmt, Rheb, Cidec, Ca3, Serpinb11, Aldh6a1, Ppia, Adipoq, Neat1, Cyb5a, Krt10, Hrnr, Pygm, Rhoq, Dsg1a, Ddb1, Ano9, Gapdh, Cfd, Prnp,
Hipk3, Fn1, Retnla, Perp, 3000002C10Rik, Cd74, Ivns1abp, Ntmt1, Rps15a, Gm10221, Abca8a, Rps13, Clca2, Rps2, Gm8267, 2700079J08Rik, Ndufb5, Nnat, Rps29, Actn3, Pls3, Dynll1, Serping1, Fcgbp, Iqgap1,
Sptssa, Ccn2, Rps17, Rps23, Lce1h, Nfkbia, H2-Q7, LOC100503721, Ahnak, Plaat3, Ywhaz, Elovl4, H2-Eb1, Ppp1ca, Pkp1, LOC100048552, Ank, Scp2, Sprr1a, Fa2h, Fhl1, Cd1d1, Rsrp1, Efemp1, Scd1,
Tnnc2, Cat, Lpl, Dmkn, Rpl31-ps17, Rpl37rt, Calm4, Gm10293, Oat, Ubb-ps, Tuba1b, Serpina3n, Rpl17-ps10, Lce1a2, BC023105, Cbfb, Cst6, Igfbp4, Rps27a, Oaz1, Rplp1, Rpl12, Rpl7a, Cox4i1, Nlrc5,
H2-Q6, Calm2, AY036118, Rps19, Tcl1b3, Rpl39, Dsc1, Actg1, Atp5f1a, Myom2, Emp2, Lgals3, Serpinb6e, Dbp, Txnip, Rpl10a, GM3601, Myh4, Pof1b, Gdpd3, Tgfbr3, Ctnnb1, Ddx17, Defb6, Ghr,
Xdh, Rpl7, Mgst1, Mtm1, A430108E01RIK, Sf1, Rnase2a, Gm8225, Rpl14-ps1

Study: GSE13522
